Organism: Mus musculus
Source: Enrichr library RNAseq Automatic GEO Signatures Mouse
Set type: genes differentially expressed between conditions of a GEO RNA-seq study

Up-regulated or higher (250):
Abat, Abca1, Abca12, Abcd2, Ablim2, Abr, Acot11, Adamts15, Adamtsl4, Adcy6, Adhfe1, Agl, Agtpbp1, Ahnak, Ak4, Aldh1l2, Aldh2, Aldh6a1, Amd1, Ank, Ankrd13c, Ankrd63, Apbb1, Arhgap10, Art3,
Asb1, Asb14, Asb4, Atp1a2, Atp1b2, Bcat2, Bckdha, Bnip3, Bpnt1, Ca4, Cacna1g, Cacna1h, Camk1, Camk2g, Carmil3, Cbl, Ces1d, Cfh, Chrm2, Colq, Cox6a1, Cox7a2, Cox8a, Crebrf, Csrp2,
Ctdsp2, Ctnnal1, Cyb5r4, Cyp26b1, D2hgdh, Dbt, Dcbld2, Ddit4, Dhrs7c, Dip2b, Dixdc1, Dnajc27, Dock9, Dok7, Drap1, Drc8, Ehbp1, Eif4ebp2, Hlf, Fam78a, Fbxo31, Fgf11, Fkbp2, Flvcr2, Foxo4,
Fxyd6, Gabarapl1, Galnt17, Gcnt1, Gfra1, Ghr, Gm10132, Gm6039, Gm8203, Gnao1, Golm1, Gon4l, Gpd1, Gpt2, Gpx3, Grin2c, Gsn, Gstm1, Gstm2, Gucd1, Hbegf, Heca, Herpud1, Hip1, Hspa8,
Ide, Ier3, Ier5, Igsf9b, Ints6l, Ip6k1, Isyna1, Kank1, Kcnb1, Kcnd3, Kcnip2, Kcnj5, Kif6, Klhdc8b, Klhl24, Klhl38, Ldaf1, Lipo4, Lpar3, Lrrc1, Lrrc75b, Magi2, Man1a, Man2a2, Mapkapk3,
Mapkapk5, Med13, Mfhas1, Mfsd6, Mindy4b-ps, Mllt6, Mov10l1, Mrtfb, Mtr, Mturn, Mtus2, Mxi1, Myh10, Myh6, Myo5c, Myom2, Nampt, Ncam1, Neo1, Nhsl1, Nr1d2, Nr3c2, Nsmaf, Oat, Oprd1,
Pacs2, Pald1, Pbxip1, Pcnt, Pcp4l1, Pdcd4, Pdzd2, Peg3, Pfkfb1, Pgam1, Phactr1, Pirt, Pitpnm1, Pkig, Plcb2, Plce1, Plxnb1, Pnpla2, Ppm1e, Ppp1r3b, Prex2, Pten, Pth1r, Pts, Tns1,
Pygm, Rabgap1l, Rasd2, Reep1, Rftn1, Rgl1, Rgma, Rgs12, Rmnd1, Rnaset2b, Rnf44, Rplp0, Rps2-ps6, Rps3a1, Sardh, Scd2, Scgb1c1, Scn4a, Sgcb, Shisa3, Shld1, Siae, Six5, Slc16a10, Slc17a7,
Slc27a1, Slc2a4, Slc38a2, Slc38a3, Slco3a1, Slit3, Smtnl2, Sned1, Sod3, Sorcs2, Xdh, Sos2, Sox6, Spata6l, Ssbp2, St3gal5, Stard3, Stum, Suox, Synj2, Synpo2, Tango2, Tcap, Tfdp2, Tgfbr3,
Thbs2, Thsd4, Tmem176a, Tmem176b, Tmem65, Tmt1a, Tmtc1, Tnik, Tnni2, Tpm3, Tppp, Trabd2b, Trf, Trim44, Tspan12, Tspan3, Ube2v1, Ube2v2, Unc45b, Usp12, Usp53, Vps13a, Wipf3, Ypel3, Zfp467

Down-regulated or lower (250):
Acsf2, Acta1, Actr3, Adprhl1, Ankrd23, Anln, Ano10, Aqp4, Arfgef1, Arhgap11a, Aspm, Atp10d, Atp8a2, Aurka, B3galt2, Bag2, Bhlhb9, Birc5, Bub1, Bub1b, Cavin4, Ccna2, Ccnb1, Ccnd1, Cd44,
Cdca3, Cdh2, Cdk1, Cdk6, Cenpe, Cenpf, Cenpp, Cep55, Cip2a, Ckap2, Ckap2l, Ckap4, Cks1b, Cks2, Cnksr3, Col1a2, Copg2, Cox18, Cox19, Cryba4, Csrp3, Ctps1, Cubn, Dcps, Ddah1,
Depdc1a, Dhx32, Dnajc11, Dnajc15, Dusp18, E2f1, Ect2, Ehd1, Eif4a1, Epdr1, Fbn2, Fhl1, Fkbp3, Fsd1l, Gm11868, Gm12397, Gm13410, Gm13456, Gm14165, Gm15459, Gm15626, Gm2427, Gm3508, Gm42420, Gm44790,
Gm5575, Gm5869, Gm6733, Gm6916, Gm7666, Gm8199, Gm8206, Gm8355, Gm8730, Gm9625, Gm9755, Gm9892, Gpr137, Grb10, Gsto1, H2bc4, Hcn4, Hells, Hemk1, Hmgb3, Hmmr, Homer2, Hopx, Hspb8, Ift81,
Igdcc4, Igsf1, Inpp4b, Iqgap3, Itgb1bp2, Itm2a, Kcnd2, Kcne1, Kif11, Kif20a, Kif20b, Kif23, Kif26b, Kif4, Kifc1, Knl1, Knstrn, Kntc1, Kremen1, Laptm4b, Lgi1, Lig1, Lipo3, Lmnb1, Lmnb2,
Lrrc10, Lrtm1, Lsm3, Lsmem1, Mad2l1, Map2k1, Mapt, Mcm2, Mcm3, Mcm4, Mcm5, Mcm6, Meox1, Mest, Mfap3l, Micu2, Mief2, Mki67, Mme, Mrpl41, Mvp, Mxd3, Mybpc3, Myh7b, Myl12a,
Myl3, Mylk4, Nabp1, Nanp, Ncapd2, Ncapg2, Nek2, Nrk, Ntn1, Nuak1, Ociad2, Ogdhl, Optn, Papln, Pcbp4, Pde7a, Pdlim1, Pdss1, Phb2, Pik3r3, Pimreg, Plekhh1, Plk4, Polr2e, Ppia,
Ppif, Ppip5k2, Ppp2r3a, Prc1, Preb, Prkn, Prpf19, Prune2, Ptges3l, Ptn, Racgap1, Rangap1, Rbm3, Rflnb, Rhd, Rplp0-ps1, Rplp1, Rps15a-ps5, Rps3a2, Rps3a3, Rps8-ps1, Rrm2, Rtn4r, S100a11, Sbk1,
Sccpdh, Sgo2a, Sh2d4a, Shmt1, Slc12a7, Slc1a1, Slc22a3, Slc31a1, Slc7a1, Slco5a1, Slirp, Slmap, Smc2, Sorbs2, Sorl1, Spag5, Srl, Srrm4, Stmn1, Strit1, Tarbp2, Tcea1-ps1, Tcf19, Tcp11l2, Tecrl,
Tfg, Tirap, Tmem53, Tmem8b, Tmprss13, Tmx2, Tnfrsf12a, Tnnc1, Tomm5, Top2a, Tpm3-rs7, Tpm4, Tpx2, Trappc6a, Trim54, Trim55, Ttk, Tuba1b, Tubb2a, Tubb4b, Tubb6, Ubb-ps, Ube2c, Ucp2, Uhrf1

Gene list: Effects Trbp Expession Hearts GSE67658 1
Study: GSE67658
